Gene set: CRCGN017_MCF10A.WT.HP_24H:I08
Species: Homo sapiens
Database: Harmonizome dataset Carcinogenome Chemical Perturbation Carcinogenicity Signatures
Description: roxarsone 33.1 um perturbation at 24 h in MCF10A.WT.HP (Carcinogenome)
Set type: small molecule perturbation
Association: gene-small molecule perturbation associations by differential expression of gene following small molecule perturbation
Measurement: gene expression by L1000 assay

Increased expression (18):
STK10, CCDC92, ID2, CCNF, ACAA1, SRC, CNRIP1, CDKN1B, COQ8A, NOSIP, PACSIN3, PRR7, ARID5B, FGFR2, CEBPD, CLIP2, GCN1, GATB

Decreased expression (20):
UFM1, TXNDC9, CCNB1, SLC35F2, RPS6KA1, SNX7, EXOSC4, PHKA1, HS2ST1, CIAPIN1, IFRD2, DYNC1LI2, STAC, GOLPH3L, MTMR6, FABP5, CDX1, ZNF552, AK6, MTERF3
